Gene set: PADI1
Species: Homo sapiens
Database: Harmonizome dataset LINCS L1000 CMAP CRISPR Knockout Consensus Signatures
Description: peptidyl arginine deiminase, type I. This gene encodes a member of the peptidyl arginine deiminase family of enzymes, which catalyze the post-translational deimination of proteins by converting arginine residues into citrullines in the presence of calcium ions. The family members have distinct substrate specificities and tissue-specific expression patterns. The type I enzyme is involved in the late stages of epidermal differentiation, where it deiminates filaggrin and keratin K1, which maintains hydration of the stratum corneum, and hence the cutaneous barrier function. This enzyme may also play a role in hair follicle formation. This gene exists in a cluster with four other paralogous genes. [provided by RefSeq, Jul 2008] (NCBI Entrez Gene Database, 29943)
Link: https://ncbi.nlm.nih.gov/gene/29943
Set type: gene perturbation
Association: gene-gene associations by differential expression of gene A following perturbation of gene B
Measurement: gene expression by L1000 assay

Increased expression (250):
PRR7 H2AZ2 F12 RB1 MAP7 THBS1 SLC26A2 EIF5A SLC25A13 ZW10 ASCL1 PBX3 CDCA4 IGFBP2 ACSM3 AKR7A2 PRPF4 ACAT2 IKBKE UBE2E3 MYBL1 AKR7A3 NPRL2 FOXG1 GNAS
UGT2B17 CCDC47 DHFR PBK CCNF VCAM1 TFF3 GUCY1A1 CLIC3 DGKZ TYRP1 DHCR24 FBP1 TRPS1 DPYD ARL6IP1 ENO1 FKTN SORL1 HMGB3 ALCAM LEFTY1 MAP3K5 ENC1 IRX5
RPS5 MMP12 KIF20A HOXC6 BTF3P11 MAGT1 MRTFB SUGCT BCL11A TSPYL4 XPO7 IMPDH2 EMP2 PHTF2 SIRT3 PCYOX1L CRIP2 DEPTOR NSD2 FOXC1 PPP1CB FAM120A GTF3A ARPP19 GANAB
PRKCA NR1D2 ELF5 TDP1 SEH1L COL9A3 CCNA2 HOXC10 CXCL14 SLC2A4RG PHLDA2 CXCL12 TMEM38B STT3A UCHL3 ATP8A1 COL10A1 STK10 POLE3 YWHAZ MRPL36 CKAP2 DLGAP5 PRAME BUB3
TAF9B UGT2B15 EIF2S3 SULF1 PCK1 TIPRL SLC35E2B SLC39A6 MPHOSPH9 AREG SOCS5 C11orf71 BIRC5 PLEKHB1 PITX3 ATAD2 CLDN3 EIF2D KIF1B PDP1 CRLF1 CCNE2 GNB1 LAPTM4B TRHDE
NOTCH2 RAD23B ALDH8A1 TMEM158 DBF4 NEBL PURA HELLS INSIG1 CD59 FAM171A1 INPP5A FBXW2 TIMM22 GTSE1 ZNF331 ICMT BEX3 POSTN ITGBL1 NONO NEK4 HNRNPA3 THBS2 RBBP4
NUSAP1 CLN5 SLC37A4 CBR3 FGFR3 TMED9 SEPTIN6 OXTR ST14 MTCH2 NELFCD FMO2 FANCL CNIH1 TARDBP ADGRA3 SDC1 TOR1A ADD3 FTO TSLIG3A PCNT ADARB1 KIF15 EPRS1
FASN PTTG1 CIT SMC1A TUBA1A CHEK1 LTBP2 LOXL1 HMMR COMP TACC3 DHCR7 CTNNB1 HMGCS2 ANO3 GBA3 PLAT NTRK2 JCHAIN NVL CBR4 CADM1 ADK CNNM3 ATP8B1
PMPCA MAL CCNB2 HBS1L E2F2 RAB14 ACTA2 NRGN RFC3 C9 NNMT PAEP POLG2 MIA SPARC APLP2 DLX2 KIF11 KRT5 SRSF1 SLC47A1 KIF18A CHST1 ID1 DNASE2B
APPBP2 PTP4A2 ACP5 FBXO5 EIF4A1 SULT1B1 TMEM168 CCP110 KIF18B S100PBP TAGLN2 PCYOX1 OXA1L TOMM20 ICA1 NUDT21 FOLH1B PSIP1 REXO5 FCMR IMPACT TLE4 COX15 SEMA3C CDC7

Decreased expression (248):
LTF, S100A9, HSPB8, CEACAM6, AKAP12, CDKN1A, HMGCS1, CSTA, ATF3, S100A8, CTSH, HSPA1A, ADGRG2, S100A12, SERPINB2, AKR1B10, PCNA, CTSG, CAV1, CXCL8, GBP1, CLU, S100P, TLCD3A, SERPINB1,
CYP4B1, IFI27, CSRP2, ABHD4, TRIB3, ALOX5AP, OLFML3, GCNT3, ANXA3, SELENOP, NEFH, ABHD6, TPSAB1, CITED2, SULT1C2, TARS1, FBLN1, RPS4Y1, CAV2, CHRDL1, GADD45A, UPP1, LSM5, CHAC1, SERPINB9,
RARRES2, TSPAN8, SCPEP1, TUBA4A, GBP2, AZGP1, ALDH1A1, HOPX, NFATC3, MFAP4, ELANE, CFB, KYNU, CFD, GPRC5A, S100A11, EGR1, TSPAN13, BTG1, C1S, BTG2, COL14A1, BMP2, FGG, SCD5,
AIM2, EGR2, ZFP36L1, SLC38A1, RBM47, HBEGF, LMO2, BLVRB, PCSK5, ENTPD1, PLBD1, SLC7A5, IFI16, SNAP25, PELO, CCL20, MX1, PSMB8, SAMSN1, HPGD, ARHGEF3, RBPMS, NRCAM, NR0B1, PLIN2,
GPX3, SNX10, CD55, CTSL, CCL4, FMOD, HMOX1, CD74, FOSB, AGR2, GAB2, CCND2, SELENBP1, PCDH17, HLA-DPA1, PMAIP1, DUSP5, HLA-DRA, OPHN1, ACTC1, CEACAM1, SRGN, RIN2, ARG2, CYRIA,
CRYAB, ZFPM2, PFKFB3, PPP1R15A, GSTP1, SMAD3, F13A1, ABCC2, GSTA4, KRT19, MIR22HG, RND3, PLXNB2, GOLM1, HLX, SLC2A3, SERPING1, LGALS3, LYZ, ANK2, CD99, ASNS, MYO1C, DES, STOM,
SLC7A11, JAK1, STAT6, CSGALNACT1, GPX2, JUP, SPARCL1, HERC5, DHRS9, RTN2, RASL12, VWF, TOB1, EIF1AY, FGA, BRD4, TGFBI, MB, EZR, ALDH2, SMOX, NR4A1, ZNF423, TRIP6, FOXO1,
CXCL13, RASSF2, KDM5D, REG1A, IL32, G0S2, OLFML2A, IER5, CST7, IL6, FPR1, LPAR6, MAN2A1, FTH1, TNFSF10, BLNK, FGFR1, SIK1, FCGRT, IGF1, LIF, RNASE2, BCHE, GLRX, MAFB,
UBE2L6, MCM2, EPB41L3, SQSTM1, CEBPA, APOB, NKG7, NAMPT, CTSZ, DCHS1, MT1M, RREB1, RESF1, C1QA, PLVAP, PFDN4, FA2H, HHEX, NCF1C, SLC16A4, CYTIP, HK2, STC2, TIPARP, IFI44L,
LCP1, LY96, MRPS30, BST2, HLA-DRB1, SLC1A3, SYNM, FOSL2, FRS2, SLC3A2, VEGFA, PSAP, ZFP36, DPT, IL1RN, ACSL1, ZBTB35, INAVA, PLPP3, GPNMB, BEX1, CSRP1, HCP5
